Gene set: 6hr carbamazepine
Species: Rattus norvegicus
Database: Enrichr library TG GATES 2020
Set type: genes differentially expressed in rat or human cells and tissues after a compound
Resource: https://toxico.nibiohn.go.jp/english/

Genes (106):
Abcd3 Acvr1 Adipor2 ALDR5 Arhgef37 Arih2 Atg4d Atp8b4 Azin2 C11h21orf91 Carhsp1 Ccdc86 Ccnb1 Cers6 Cirbp Col1a1 Col1a2 Cpt1a Cyp26b1 Cyp4v3 Dennd10 Dhcr7 Dipk2a Ednra Eif4ebp3
Esrrg Etfrf1 Fam149a Fcrla Fitm2 Frzb Gadd45b Gnl2 Gpatch4 Gpnmb Gprc5c Grk5 Hamp Hebp2 Hes6 Hmmr Hycc2 Id2 Id4 Ifgga2l1 Insig2 Jam2 Kif16b Lmnb1 LOC100910424
LOC102554026 Lratd2 Lypd8l1 Lyrm2 Lyz2 Mcoln1 Mdm2 Mis18a Neu2 Nol8 Onecut2 Osbpl11 Pdp2 Per2 Phgdh Pla2g2a Plxna2 Polr1f Ppan Ppm1h Prdm10 Prim1 Prkab1 Racgap1 Ralgps2
Rapgef4 Rmdn2 Rtel1 Rtn4ip1 Rtp4 Scnn1a Sgpl1 Slc13a4 Slc30a10 Slc35e3 Slc43a1 Smtnl2 Snrnp48 Socs2 Sri Srxn1 Ssx2ip Stbd1 Stxbp5 Tacc3 Tenm4 Tent4a Tppp Trmt6 Trmt61a
Tsc22d1 Tsku Usp49 Vcpip1 Ythdf2 Zfp395
